Gene set: LNA 30bcd Human Intestinal Epithelial Cells 100nM-72h GSE79923
Species: Homo sapiens
Database: Enrichr library RNA-Seq Disease Gene and Drug Signatures from GEO
Study: GSE79923
Set type: genes differentially expressed between conditions of a GEO RNA-seq study
Resource: http://www.ncbi.nlm.nih.gov/geo/

Up-regulated or higher (497):
NUPR1, RPL9, TIMP1, FHL2, ZNF432, KANSL1, AEN, CYP51A1, SZRD1, BCL2L1, SDF4, MT-ND1, IGF2, NBR1, KLHL21, KHDRBS1, HNRNPDL, ZFAND5, RBBP6, RPL26, PEA15, PRPF8, VAT1, DDIT3, WASH5P,
RSAD2, RPL18, PRRC2C, SNHG32, NAP1L1, NUMA1, PSAT1, LATS2, CCPG1, TMEM45A, PDPR, ARHGEF12, SRRM2, WASHC2C, BSG, SLC7A1, DGKD, F2RL2, SLTM, BRD2, TIMP2, CORO1C, MICAL2, TACC1, AZIN1,
TRA2B, UBA2, HSPA9, CTTN, PTP4A2, APP, RASGRF2, BAZ1B, RPL32, SET, MATR3, SOD2, UBA52, NFE2L1, AMIGO2, SYNE1, GNB1, ZCCHC14, FN1, SRP9, STC2, ODC1, PCSK5, AP000769, BCL9L,
AMDHD2, GPR176, DHX9, RPL37, EIF2S2, NPIPB3, KIFC3, TFRC, GSTO1, PRNP, RPS13, STOM, STT3A, MORC4, GPC1, PPP1R15A, HAPSTR1, SMG5, EIF4G1, GTF2H1, SERBP1, SERPINE1, RAB18, SESN2, HSPA13,
GSR, HDGF, TMBIM6, EEF1G, MIEF1, DUSP3, TARDBP, CANX, ZNF614, ZNF146, ZNF664, RPL24, EIF5, PTPRK, CLCN6, IFRD1, RPS25, EEF2, ZNF770, NR2F2, BRD4, RPL30, RPL15, RACK1, CRTAP,
RNF6, ARHGEF28, SLC38A1, CERS2, CIZ1, UBC, NARS1, RPL27A, NEDD4, RPS15A, ADAMTS1, DNTTIP2, HEXB, TSC1, EIF3L, PCNX4, RPS8, CD63, WDR43, TALDO1, RPS3A, MAP1LC3B, YARS1, MAP4K4, AGAP3,
TRIM56, CCNL1, RPL13A, EIF4G2, AKR1B1, NFE2L2, SRSF3, ISCU, WDR45B, LONP1, MFGE8, SALL1, HMGA2, RPS20, LARP1, RPSA, B2M, TNPO1, CDK4, RPS17, RPL11, ANKRD10, USP36, RPLP1, SAMD4B,
ABCE1, SERINC3, RPS28, MAFG, USP34, USP22, ZNF468, DUSP4, FAM241A, SART3, BCLAF1, EID3, RPL8, CSNK1E, TGFBRAP1, RPS3, E2F7, DDX42, CDKN1A, CHD2, KDELR2, IGF2R, TPT1, GPNMB, SLC7A5,
MTDH, HSPA4, RPS6, DDX21, PLAUR, SETD5, RPS10, HSPH1, ATP6V1B2, IGFBP7, UAP1L1, PUM2, ANKRD11, RHOB, ABCF1, BHLHE40, SSR3, F2R, TRAM2, SFPQ, HSP90AB1, SF3B1, UPP1, PLEKHB2, FBRS,
SEC61A1, SLC39A7, H2AZ1, NPM1, WBP2, MSMO1, RIMOC1, SLC25A3, EEF1A1, NUP58, RPL37A, MSANTD3, RPS4X, RSL1D1, BTF3, WSB2, CSDE1, TMBIM1, LDHB, HNRNPM, HNRNPA1, PPP1R15B, NIBAN2, SQSTM1, NOLC1,
ST13, SH2B3, AP5Z1, CEBPG, LAMP1, MIPOL1, RPLP2, GET4, WASHC2A, EIF4A1, RNMT, SUPT6H, HNRNPH3, ITPRIPL2, WARS1, RAB11FIP5, PCBP2, THRAP3, CAMK2N1, RRAGC, PLEKHM1, MCFD2, PDPK1, RPL28, SPSB1,
M6PR, CLCN7, RPS12, CD99, HNRNPH1, GCLM, ARPP19, CTSD, PPP4R3A, BCAR1, EIF2S3, KHSRP, IARS1, NBPF9, WDR26, PCNP, AC010970, RPL18A, HMGA1, TAF7, RPS19, ATP6V1G1, SLC3A2, EIF3B, RPL21,
LIMS1, HLA-A, ZNF615, RPS23, GOLGA4, CSGALNACT2, PABPC4, RPL27, ZC3H11A, TRIM8, SON, HNRNPA2B1, SHMT2, CALU, NPC1, RPS27, IDS, BTG1, RAP1B, TGFBI, GDF15, MTRNR2L12, MCL1, ASAH1, RUNX1,
PVR, MMP2, HNRNPR, RPL6, CCNI, RPL17, DLC1, MMP14, ARHGEF2, EIF2AK2, RPS2, SGTA, TNFRSF10B, DDX3X, GARS1, HMOX1, ATXN2L, RPS27A, RPL13, SPON2, RPLP0, ADAR, HNRNPK, BLOC1S6, HNRNPF,
FTL, PI4KB, WAC, HSPA5, CHST3, PSAP, PLIN2, LTAP1, DIDO1, KDM5C, ERP29, ARF1, PTTG1IP, UBE2D3, KMT2E, RPL41, RPS16, RPL10, TRPM7, GADD45A, PPP1R18, RPS18, FNIP1, HMGCS1, HNRNPD,
NCOR1, TNFRSF10D, NBPF19, EIF4B, YBX3, SLC20A1, WHAMM, CD164, MAPK6, SAFB, PLEC, TOMM20, RBM39, PAFAH1B2, HNRNPUL1, RPL19, MACF1, CCT8, MDM2, SMG1, FNBP4, NAA50, NUCLEOLIN, PCF11, NSD2,
SUPT5H, AFF4, RP11-231C14, HNRNPA3, TRIB3, TBX3, SRXN1, RPS7, RCN1, FLNC, TCEA1, CLU, NACA, ILF3, ANKLE2, RND3, MMP1, LRPPRC, PTMA, DDX24, UBR4, EDEM1, RPS24, RPL22, ATF4,
BZW1, NPIPB5, TNFRSF12A, EIF3CL, GFPT1, PRDM4, NIPBL, HNRNPC, RAI14, PLAU, TARS1, TOR1AIP2, ACIN1, RNF187, CLIP1, PTP4A1, XRCC6, DDX39B, RPL5, GHITM, RAPGEF1, IPO5, XPOT, TXN, NIBAN1,
SLC7A11, SERINC1, MTRNR2L8, RPS5, MARS1, TXNRD1, DKK3, HSPD1, HEXA, DOCK9, EIF3C, CTSA, EIF3A, EIF1, SEPHS2, ABL2, ITPRID2, CTSB, COL7A1, VASN, EIF4A2, DST, FKBP1A, SSH1, SEL1L,
ANP32B, QSOX1, SLFN5, CCNG1, RPL14, GATAD2A, GOLGA3, CEBPB, PRRC2B, ZMAT3, WNK1, RPL4, SUPT16H, JMJD1C, SF3B2, FAM168B, PHLDA3, RPS14, RPL35, UBE2I, BCAT1, SARS1

Down-regulated or lower (495):
ACOT7, ACTA2, ACTB, ACTG1, ACTG2, ACTN1, ACTN4, ACTR2, ADAM19, ADAM9, ADAMTS12, ADAMTS2, ADD3, AGRN, AHNAK, AHR, AK5, AL513122, ALCAM, ALDOA, ANGPT1, ANGPTL2, ANKRD52, ANO6, ANTXR1,
ANXA1, ANXA11, ANXA2, ANXA4, ANXA6, AP1S1, AP2A1, AP2B1, APOBEC3C, ARF3, ARHGAP1, ARHGEF17, ARMC9, ARPC1B, ARPC5, ARRDC4, ASCC3, ATP2B4, ATP5F1A, ATP5F1B, ATP9A, ATXN10, BACE1, BAMBI, BDKRB2,
BDNF, BEX3, BST2, CADM1, CALD1, CALM1, CALM2, CALM3, CALR, CAP1, CAPN1, CAPNS1, CAPZB, CARD16, CAV1, CAV2, CAVIN1, CCDC80, CCN1, CCN2, CCN4, CCND1, CCND3, CD151, CD24,
CD248, CD44, CD9, CDC42, CDC42EP3, CDH6, CDK6, CDKN2B, CEMIP, CFH, CFL1, CHL1, CHPF2, CHRM2, CKAP4, CLDN11, CLIC4, CLIP3, CLSTN2, CNN1, CNN2, CNN3, COL11A1, COL12A1, COL18A1,
COL1A2, COL3A1, COL4A1, COL4A2, COL5A1, COL5A2, COL6A1, COL6A2, COL6A3, COLEC10, COPB2, COPG1, CORO1B, COTL1, CPA4, CPED1, CREB3L1, CROT, CSPG4, CSRP1, CTHRC1, CTNND1, CTSC, CYB5B, CYFIP1,
CYP2S1, DAAM2, DBN1, DBNL, DCAF7, DDAH1, DKK2, DMPK, DPYSL3, DSEL, DSTN, DYNLT3, EDIL3, EFEMP2, EGFR, EHD1, EHD2, EIF4EBP2, ELL2, EMILIN1, ENG, ENO1, EPAS1, EPB41L2, ERGIC1,
ERLEC1, ESYT1, EXOC7, EXT1, F3, FADS2, FAM20C, FAM234A, FAM3C, FARP1, FAT1, FBLIM1, FBN1, FERMT2, FGFRL1, FHL1, FILIP1L, FLNA, FLNB, FLOT2, FNDC3B, FSCN1, FSTL1, FZD7, GALNT10,
GALNT2, GAPDH, GAS6, GBP1, GBP3, GFRA1, GIPC1, GJA1, GNAI1, GNAI2, GNPTAB, GORASP2, GPC4, GPRC5A, GPRC5B, GPX1, GRINA, GSN, GTF2I, GTF2IP4, GYS1, HADHA, HEG1, HERC4, HGF,
HGSNAT, HIP1, HIPK2, HS6ST1, HSP90B1, HSPA8, HSPB1, HSPG2, HYCC1, IGF2BP3, IGFBP4, IGFBP5, IL6ST, ILK, INF2, INMT, INPPL1, IQGAP1, IRAG1, IRF2BPL, ITGA1, ITGA11, ITGA5, ITGA6, ITGA8,
ITGB1, ITGB5, IVNS1ABP, JAK1, JPT1, JUP, KANK1, KANK2, KDELR3, KIRREL1, L1CAM, LAMB1, LAMC1, LASP1, LBH, LDHA, LGALS1, LGALS3, LGALS3BP, LHFPL6, LIMCH1, LMNA, LMO7, LMOD1, LOX,
LOXL1, LOXL2, LPAR1, LRP1, LRP5, LTBP1, MAGED1, MAMDC2, MAN2A1, MAP1A, MAP4, MARCKSL1, MBOAT7, MCAM, MCTP2, MDH2, MEST, MGAT5, MGLL, MINK1, MRC2, MT-ATP6, MT-ATP8, MT-CO1, MT-CO2,
MT-CO3, MT-CYB, MT-ND2, MT-ND4, MT-ND4L, MT-ND5, MT-ND6, MT1E, MT1L, MT2A, MTCL1, MVP, MXD4, MXRA5, MXRA7, MYADM, MYH9, MYL12A, MYL12B, MYL6, MYL9, MYLK, MYO1C, MYO6, MYOF,
NABP1, NACC2, NDST1, NECTIN2, NEO1, NLRP1, NMT1, NPY, NRBP2, NRK, NSF, NSG1, NT5E, NTM, NXN, OGFRL1, OXTR, P3H2, P4HA1, P4HB, PABPC1, PACS1, PALLD, PALM2AKAP2, PAMR1,
PAPSS2, PARP4, PARVA, PCBP4, PCDH18, PCSK6, PDE1C, PDE5A, PDGFRA, PDGFRB, PDIA4, PDLIM1, PDLIM5, PDLIM7, PFKL, PFKP, PFN1, PGAM1, PIEZO2, PIGS, PITX1, PKM, PLAT, PLIN3, PLXNA1,
PLXNA3, PLXNB2, PLXND1, POLR2A, PPDPF, PPIB, PPME1, PRAG1, PRDX1, PRDX6, PRKACA, PRPS1, PRSS23, PSG4, PSMD1, PTMS, PTPRF, PTPRM, PXDN, PXK, QARS, RAB1B, RAB3B, RASA1, RFLNB,
RFTN1, RHOBTB3, RHOC, RIPOR3, RNF152, RPL3, RRAS, RRBP1, RSU1, RTL8C, RTN4, S100A10, S100A11, S100A6, SAMD9L, SCP2, SDC3, SEC24D, SEC31A, SELENON, SELENOW, SEMA3A, SERINC2, SERPINE2, SERPINH1,
SH3BGRL3, SH3BP4, SH3KBP1, SHC1, SHISA5, SKIC3, SLC12A7, SLC14A1, SLC16A3, SLC25A1, SLC38A2, SLC39A13, SLC44A2, SLC4A4, SLC6A6, SMAD3, SMARCA1, SMURF2, SND1, SORT1, SOX4, SPARC, SPCS3, SPTAN1, SSBP3,
ST3GAL5, STAT1, STEAP3, STMN3, SVIL, SYNPO2, TAGLN, TAPBP, TAX1BP3, TCIRG1, TEK, TFAP2C, TGFB2, TGFBR2, TGM2, THBS1, THSD4, THY1, TIMP3, TLN1, TMEM131, TMEM214, TMSB10, TMSB4X, TMTC1,
TNFRSF21, TNS3, TOM1L2, TP53I11, TP53I3, TPI1, TPM1, TPM2, TPM3, TPM4, TRIOBP, TRIP12, TRPA1, TRPV2, TSLIG3A, TTYH3, TUBA1A, TUBA1B, TUBA1C, TUBB, TUBB2A, TUBB3, TUBB4B, TUBB6, TWSG1,
UACA, UBA1, UBB, UQCRC1, VAT1L, VCL, VCP, VIM, VWA5A, WDR1, WFDC1, WFS1, WIPI1, WNT16, WNT5B, YIPF3, YWHAQ, ZC3H7B, ZCCHC24, ZYX
